Gene list: CPC017 SKB 24H-eo 1428-10.0
Species: Homo sapiens
Database: Enrichr library LINCS L1000 Chem Pert
Set type: genes differentially expressed after treatment with a drug or compound
Resource: https://clue.io/

Up-regulated or higher (72):
AAGAB, ABHD2, ABHD4, ADCK2, AHNAK, AKR1C1, ALDH1A3, AP1M2, ARHGEF10, ART3, ATP11B, AZGP1P1, BBS4, BBS9, BBX, BCR, BEX4, BNC2, C1orf56, CA14, CASKIN2, CASP1, CFAP410, CHIC2, CLCNKB,
CLN8, CLSTN3, CNTNAP1, COPB2, DCAF7, DDX43, DKK3, DNAJA2, DTNB, EIF4E, FGA, FRS3, GNL3L, GOLPH3, H3C11, HBB, HBEGF, HEBP1, HOXA11, ISG20L2, KCTD12, KHSRP, KIAA0753, MPC2, NET1,
NEUROG3, NRG1, NUCB2, PCLAF, PDGFA, PLSCR2, PRR5, PSIP1, RETREG2, RPP38, SLC29A1, SLC38A7, SOD2, SPATA6, SPINK2, SRC, TAF7L, TP53BP1, WASHC3, WIPF2, ZNF862, ZNF91

Down-regulated or lower (114):
NOTCH1 FPR2 NAXD LSR GNB5 PIN1 GPRASP3 GABBR2 GAPDH SPDL1 EP400 CCDC15 GMNN P2RY14 MAPKAPK5 BMP3 ADAM17 LRRC15 NEU2 DHRS7 HMBS POU3F3 NPHS2 DLGAP1 NRSN2
COPS7B COPS8 ACAT2 PLD1 CHRDL1 SGF29 CTSZ DRD1 CHMP3 LARP1 CLCA2 H2BC8 MRPS16 FOSL2 MFSD1 HBS1L PPIA IKBKE OPLAH HAVCR1 ANK2 NPHS1 MTCL1 AKAP13 NPR2
AP1S1 USP1 CIRBP JMJD7 CBFA2T2 CCL8 TMEM106C P2RY2 MAPKBP1 DSG2 WASHC4 MYC CIAPIN1 DLG3 DDX27 CMPK1 NRF1 ATF7IP DOCK6 TEAD3 ABI2 CPNE3 KRT5 DPP4 IL22RA1
FUBP1 AURKA ATP9A NSUN6 PRAMEF11 GNG13 CPSF4 COL1A1 CREBZF TESK1 HADHA AGPAT5 INPP1 B9D2 AZGP1 ALOX5AP NRTN ISL1 CENPN ALDH18A1 RETREG2 PLK1 ARL6IP1 CCDC25 CD207
PRKCI CAST ITCH ARHGAP26 DDX19A APOC1 ABCG1 LRBA CDK19 ARID4B IRF5 PPFIBP2 PFKL DLEC1
